# GSK-J1

Organism: Homo sapiens
Source: Enrichr library LINCS L1000 Chem Pert Consensus Sigs
Set type: genes differentially expressed after treatment with a drug or compound
Resource: https://maayanlab.cloud/sigcom-lincs/#/Download

Up-regulated or higher (245):
ABCC5 ABCG2 ABLIM1 ACKR3 ADAM28 ADAMDEC1 ADD3 AGR2 AK4 ALDH3A1 ALDH5A1 ANO1 ANXA1 APOC2 AQP3 ARAP2 ARG1 ARL4A ASF1B ASRGL1 ATP5MC1 AUTS2 BBOX1 BGN BHLHE41
BHMT BLM BMP4 BRCA1 C3AR1 CBR3 CCL19 CCL5 CD2 CD27 CD3D CDC45 CDH2 CEACAM6 CEP55 CFAP298 CHEK1 CHEK2 CHL1 CHN1 CIAO3 CKLF CLC CLDN10 CLEC11A
CLU COL1A2 COL5A2 COLEC11 COXFA4L2 CRELD2 CRIP1 CSRP2 CST7 CYP2J2 CYP4F3 DAXX DCPS DEFB1 DHFR DHRS9 DIO2 DKK1 DMD DMTF1 DRC9 EFHD1 EIF5 EPHX2 ERAP1
ERAP2 ETNPPL EXO1 EZR FABP1 FANCI FCER1G FCGBP FERMT1 FGFR3 FOXF1 FOXL2 GALNT3 GATM GGH GINS2 GINS3 GLA GLTP GMDS GOLIM4 GPM6A GPX2 GRAMD1C GSTK1
GZMA GZMB HAT1 HBB HDHD5 HEATR1 HEPH HMGCS2 HOMER1 HOPX HOXB7 ID3 ID4 IFRD2 INSR KHK KIF14 KLRK1 KRT8 LEF1 LIG1 LMNB1 LMO4 LRP4 LTF
LY6D LY75 LYZ MAB21L2 MAGEA12 MAP2K6 MARCKSL1 MAT2A MATN2 MGP MIS18A MMP12 MPO MS4A3 MSRA MUC16 MUC5B NCOA1 NDRG2 NEBL NES NFATC3 NFIB NME4 NMI
NPL NR2F1 NUDT1 PAICS PEBP1 PFKL PGAP3 PI3 PIPOX PIR PLBD1 PLEKHJ1 PLOD2 PODXL POLA1 PON2 PPFIBP2 PRAME PRIM1 PRKCH PRKCQ PTCH1 PTK2 PTPN4 PTPRZ1
PURA RAB15 RAB25 RARRES1 RBBP4 RFC4 RGS5 RHOB RNASE3 RNASE6 RNASEH2A RPA2 RPP40 RRM2 RRS1 S100A12 S100A2 S100A7 S100A8 S100A9 S100P SDF2L1 SELENBP1 SLC19A1 SLC22A4
SLC25A13 SLC25A37 SLC26A2 SLC27A2 SLC39A8 SLC4A4 SLC5A6 SLPI SMYD2 SORD SORL1 SOX9 SPARCL1 SPC25 SPRR3 SPRY2 STAP2 STAR STRA6 SYK SYNM TACSTD2 TATDN2 TBX2 TCN1
TDP1 TFDP1 TFF3 TIMELESS TLR4 TMEM176A TMEM176B TMPRSS4 TMT1A TNFSF10 TPD52 TRIM29 TRIP13 TSPAN8 UFC1 UGT2B28 WFDC1 WNT5A ZNF266 ZNF586

Down-regulated or lower (244):
ACSL1, ADAMTS5, ADCY1, ADH1B, ADIPOQ, ADO, AGTR1, AHR, AKR1C1, AKR1C2, AKR1C3, ALDH2, AMOTL2, ANXA3, ANXA4, AOX1, APOD, AREG, ARG2, ARHGAP29, ARL6IP5, ARMCX1, ARNT2, ARPP19, ASS1,
BAX, BCAM, BEX4, BTG2, CA2, CA3, CASP10, CAV1, CAV2, CAVIN3, CCDC69, CCND2, CCNG2, CD36, CD55, CDC42EP3, CDH18, CDIPT, CDKN1A, CEMIP, CFB, CHAC1, CHRDL1, CIDEC, CITED2,
CLEC3B, CLGN, CNIH4, COL2A1, CPE, CPM, CRABP2, CREB1, CTH, CTSK, CUX2, CXCL2, CYFIP2, DAPK1, DBN1, DCLK1, DCN, DHRS7, DNAJA3, DNAJB14, DNAJC12, DPP4, DSE, DUSP4, E2F2,
EGFL6, EHD2, EIF1, EIF1AY, EIF1B, ELOVL4, ELOVL5, EXT1, FABP4, FAM110B, FAM117A, FBLN1, FHL1, FIS1, FKBP1B, FLRT3, FXYD5, GADD45A, GAS1, GDF15, GLRB, GLS, GNAI1, GNAS, GNG10,
GPC3, GPC4, GPX1, GRIA2, GSDME, HCFC1R1, HEBP1, HLA-F, HMG20B, HMOX1, IER5, IFITM3, IGF2R, IGFBP6, IKZF1, ITGAM, JMJD6, KDM5D, KIAA0930, KLF10, KRT14, LGALS3BP, LPAR1, LSP1, MAGED1,
MAOA, MAP4K5, MARK4, MBOAT7, MDM2, MEOX2, METTL22, MFAP5, MGRN1, MICAL2, MMD, MN1, MT1E, MYH10, MYO6, NMU, NOTCH1, NOTCH2, NOTCH2NLA, NPTX2, NPY1R, NXN, OGN, OMD, PACSIN2,
PAGE4, PDE4DIP, PDGFC, PEG10, PER1, PFKM, PGC, PGRMC2, PHACTR2, PIEZO2, PIK3C2A, PLAGL1, PLD3, PLEKHM1, PLIN2, PLXNC1, PPL, PPM1B, PPP1R15A, PPP1R1A, PRKAR1A, PRKAR2B, PRSS8, PSG5, PTGER3,
PTPRE, PXDN, PYCARD, RAB11FIP1, RABAC1, RAP1GAP2, RAPGEF2, RET, RETREG1, REV3L, RFTN1, RIOK3, RLF, RNPS1, RPS4Y1, RTN2, SCAF4, SCG2, SCG5, SEPHS2, SERPINA3, SEZ6L2, SGCE, SH2B3, SH3TC1,
SHOX2, SIRPA, SLC30A1, SLC38A2, SLC39A6, SLC7A5, SNAI2, SOCS2, SOD2, SOX11, SPON2, SRPX, SRRM2, SST, STAM, STRN3, SVEP1, SYT1, TCF7L1, TFPI2, TGFBI, THBS1, TIMP1, TIMP3, TIPARP,
TMEM158, TMEM165, TNFRSF10B, TNFRSF21, TRIB3, TRIM22, TVP23B, TWIST1, TXNIP, TXNRD1, UBE2L6, USP7, VAT1, VGLL3, WASF1, WDTC1, WIPI1, XYLT1, ZDHHC7
